Organism: Homo sapiens
Source: CM4AI KOLF21J CRISPRi Gene Perturbation Atlas, Harmonizome

Up-regulated genes (225):
ACSBG2, ADH1A, ADRA2A, AGR2, AGTPBP1, AHCY, ALLC, ALOXE3, ART1, ASPM, ATP6V1D, AUTS2, B3GNT6, BOLA2B, BTC, BTK, C11orf52, C1QL2, C3orf22, CAAP1, CALHM4, CAMK1G, CAMK2B, CAPZB, CARF,
CASP4, CCDC158, CD164, CD34, CDH17, CDHR2, CEBPA, CH25H, CHRNA1, CHTF8, CIC, CIMIP4, CLEC4G, CNDP1, COL7A1, CORIN, CPED1, CPHXL2, CPO, CRB1, CSPG4, CYP2E1, CYP3A43, DCST1, DCTN4,
DEGS2, DLGAP5, DLK2, DMTN, DNAAF3, DUSP9, DUXB, DYDC1, EBI3, EIF4E1B, ETFRF1, F2RL3, FAM178B, FAM186A, FAR2, FCRLB, FEM1B, FMOD, FOSL2, FPR3, FRK, GAL3ST2, GALNT5, GBA3, GBP3,
GIMAP4, GJB3, GLRX, GMFG, GNG7, GPR141, GPR179, GPR35, GPS1, GRAP2, GRIN3B, GSC2, GSTA2, GZMA, H3C7, HELT, HIGD1B, HLA-DRB1, HORMAD1, IFIT1B, IGFN1, IL1B, ITGA10, ITPKA, KCNA7,
KCNK9, KCNN4, KIAA1217, KLK5, LGALS14, LRG1, LRP1, LRRC24, LRRC37A3, LRRC46, LRRC63, LRRC8A, LY6G6C, LYG1, LYL1, LYSMD1, MAD1L1, MAJIN, MAMDC4, METRNL, MGAT4D, MGRN1, MISP3, MLLT6, MPIG6B,
MRPL54, MS4A4E, MUC16, MYEOV, MYF6, MYL7, NBN, NDUFV1, NKD2, NRROS, NTN5, NXPE4, OPRK1, OR14A16, OR2F1, OR52P1, OR56B1, OSR2, OSTM1, OVOL3, PAX2, PCDHGC5, PDE6C, PF4V1, PFN4,
PGLYRP2, PLCZ1, PLEK2, PNLDC1, POSTN, POTEJ, POU4F1, PPP2R5E, PSMB7, PTH, PTPN20, PVALB, RAB3GAP2, RBMX, RGS17, RORC, RSPH10B, RSPH6A, RUMY3, S100A7, S1PR5, SAMD15, SCG2, SCN3B, SCRT1,
SDE2, SEPTIN4, SEPTIN6, SETSIP, SGO2, SHISA3, SHOX2, SLC13A5, SLC2A7, SLC39A2, SLC39A4, SLC46A2, SLITRK6, SMS, SPATA25, SPATA31G1, SPINK6, SPINT4, STEAP4, SUMF2, TAF6, TAFA5, TAS1R2, TBX18, TEX13D,
TF, TGM3, TMEM132D, TMEM201, TMEM213, TMEM81, TMPRSS15, TP63, TPTE, TRMT10C, TRPC7, TTLL2, UBC, UPK1A, VN1R1, WFDC10A, WFDC9, XKR3, ZFP92, ZNF14, ZNF219, ZNF575, ZNF708, ZNF768, ZSCAN5B

Silenced gene: TMEM63A
